Gene set: CPC006 PL21 6H-betamethasone-10.0
Species: Homo sapiens
Database: Enrichr library LINCS L1000 Chem Pert
Set type: genes differentially expressed after treatment with a drug or compound
Resource: https://clue.io/

Up-regulated or higher (83):
- ABCD3 (ATP binding cassette subfamily D member 3)
- ADAR (adenosine deaminase RNA specific)
- ADH5 (alcohol dehydrogenase 5 (class III), chi polypeptide)
- ADRB3 (adrenoceptor beta 3)
- ALDH7A1 (aldehyde dehydrogenase 7 family member A1)
- AMPH (amphiphysin)
- AQP1 (aquaporin 1 (Colton blood group))
- ARF6 (ARF GTPase 6)
- ARFIP1 (ARF interacting protein 1)
- ARID5B (AT-rich interaction domain 5B)
- ATP2B1 (ATPase plasma membrane Ca2+ transporting 1)
- ATP2B3 (ATPase plasma membrane Ca2+ transporting 3)
- ATP6V0A4 (ATPase H+ transporting V0 subunit a4)
- ATXN10 (ataxin 10)
- BMAL1 (basic helix-loop-helix ARNT like 1)
- BTBD2 (BTB domain containing 2)
- CACYBP (calcyclin binding protein)
- CAPRIN1 (cell cycle associated protein 1)
- CCDC106 (coiled-coil domain containing 106)
- CCNB1 (cyclin B1)
- CCZ1 (CCZ1 vacuolar protein trafficking and biogenesis associated)
- CD40 (CD40 molecule)
- CHPT1 (choline phosphotransferase 1)
- CIZ1 (CDKN1A interacting zinc finger protein 1)
- CLTA (clathrin light chain A)
- COIL (coilin)
- CXCR5 (C-X-C motif chemokine receptor 5)
- CYP2A7 (cytochrome P450 family 2 subfamily A member 7)
- DDX28 (DEAD-box helicase 28)
- DNAJC4 (DnaJ heat shock protein family (Hsp40) member C4)
- DOCK2 (dedicator of cytokinesis 2)
- DRD1 (dopamine receptor D1)
- DYRK1B (dual specificity tyrosine phosphorylation regulated kinase 1B)
- EHD2 (EH domain containing 2)
- EPHX2 (epoxide hydrolase 2)
- ETF1 (eukaryotic translation termination factor 1)
- GATA3 (GATA binding protein 3)
- GFAP (glial fibrillary acidic protein)
- GNG5 (G protein subunit gamma 5)
- HBS1L (HBS1 like translational GTPase)
- HFE (homeostatic iron regulator)
- HMOX1 (heme oxygenase 1)
- ICAM1 (intercellular adhesion molecule 1)
- IDS (iduronate 2-sulfatase)
- IGFBP1 (insulin like growth factor binding protein 1)
- IKBKB (inhibitor of nuclear factor kappa B kinase subunit beta)
- IL12A (interleukin 12A)
- IL1R1 (interleukin 1 receptor type 1)
- IMPG2 (interphotoreceptor matrix proteoglycan 2)
- IPPK (inositol-pentakisphosphate 2-kinase)
- ITPR1 (inositol 1,4,5-trisphosphate receptor type 1)
- ITPR2 (inositol 1,4,5-trisphosphate receptor type 2)
- ITPR3 (inositol 1,4,5-trisphosphate receptor type 3)
- KLHL27 (kelch like family member 27)
- KYAT3 (kynurenine aminotransferase 3)
- LGI1 (leucine rich glioma inactivated 1)
- MAP7D1 (MAP7 domain containing 1)
- MBD3 (methyl-CpG binding domain protein 3)
- MPP3 (MAGUK p55 scaffold protein 3)
- NOX1 (NADPH oxidase 1)
- NPAS2 (neuronal PAS domain protein 2)
- NPM1 (nucleophosmin 1)
- NRF1 (nuclear respiratory factor 1)
- NSUN6 (NOP2/Sun RNA methyltransferase 6)
- NTRK2 (neurotrophic receptor tyrosine kinase 2)
- OR10J1 (olfactory receptor family 10 subfamily J member 1)
- PARP1 (poly(ADP-ribose) polymerase 1)
- PIGF (phosphatidylinositol glycan anchor biosynthesis class F)
- PNLIPRP1 (pancreatic lipase related protein 1)
- POU4F2 (POU class 4 homeobox 2)
- PPP1R13L (protein phosphatase 1 regulatory subunit 13 like)
- PPWD1 (peptidylprolyl isomerase domain and WD repeat containing 1)
- RAB3GAP1 (RAB3 GTPase activating protein catalytic subunit 1)
- SCRN1 (secernin 1)
- SMYD3 (SET and MYND domain containing 3)
- SYTL2 (synaptotagmin like 2)
- TBC1D1 (TBC1 domain family member 1)
- TOX4 (TOX high mobility group box family member 4)
- TRIM13 (tripartite motif containing 13)
- TSC22D3 (TSC22 domain family member 3)
- XIST (X inactive specific transcript)
- ZNF395 (zinc finger protein 395)
- ZSCAN32 (zinc finger and SCAN domain containing 32)

Down-regulated or lower (75):
- AAK1 (AP2 associated kinase 1)
- AASS (aminoadipate-semialdehyde synthase)
- ACTL8 (actin like 8)
- ADD3 (adducin 3)
- ADGRB1 (adhesion G protein-coupled receptor B1)
- AKAP13 (A-kinase anchoring protein 13)
- AKAP9 (A-kinase anchoring protein 9)
- ANKRD49 (ankyrin repeat domain 49)
- APBB2 (amyloid beta precursor protein binding family B member 2)
- ARHGAP25 (Rho GTPase activating protein 25)
- ARID1A (AT-rich interaction domain 1A)
- ARL6IP4 (ARF like GTPase 6 interacting protein 4)
- ATN1 (atrophin 1)
- ATP9A (ATPase phospholipid transporting 9A)
- BAD (BCL2 associated agonist of cell death)
- BAHD1 (bromo adjacent homology domain containing 1)
- BBS4 (Bardet-Biedl syndrome 4)
- BECN1 (beclin 1)
- BLNK (B cell linker)
- BLOC1S1 (biogenesis of lysosomal organelles complex 1 subunit 1)
- CCL17 (C-C motif chemokine ligand 17)
- CDC14A (cell division cycle 14A)
- CENPN (centromere protein N)
- CENPQ (centromere protein Q)
- CETN3 (centrin 3)
- CHML (CHM like Rab escort protein)
- CLEC16A (C-type lectin domain containing 16A)
- CPNE6 (copine 6)
- CUL4B (cullin 4B)
- DHRS9 (dehydrogenase/reductase 9)
- DNAJC6 (DnaJ heat shock protein family (Hsp40) member C6)
- DNTTIP2 (deoxynucleotidyltransferase terminal interacting protein 2)
- EDAR (ectodysplasin A receptor)
- EIF4B (eukaryotic translation initiation factor 4B)
- EML3 (EMAP like 3)
- ESR1 (estrogen receptor 1)
- F7 (coagulation factor VII)
- FEN1 (flap structure-specific endonuclease 1)
- GABRA6 (gamma-aminobutyric acid type A receptor subunit alpha6)
- GRB7 (growth factor receptor bound protein 7)
- HESX1 (HESX homeobox 1)
- HEXIM1 (HEXIM P-TEFb complex subunit 1)
- ID2 (inhibitor of DNA binding 2)
- IFNA2 (interferon alpha 2)
- IGHM (immunoglobulin heavy constant mu)
- IL13RA1 (interleukin 13 receptor subunit alpha 1)
- KCND2 (potassium voltage-gated channel subfamily D member 2)
- L1CAM (L1 cell adhesion molecule)
- LOC145678
- LOXL1 (lysyl oxidase like 1)
- MBNL1 (muscleblind like splicing regulator 1)
- MLNR (motilin receptor)
- MMP1 (matrix metallopeptidase 1)
- MSX1 (msh homeobox 1)
- NCOA3 (nuclear receptor coactivator 3)
- NEK3 (NIMA related kinase 3)
- NET1 (neuroepithelial cell transforming 1)
- ORC1 (origin recognition complex subunit 1)
- PRG4 (proteoglycan 4)
- PSMA7 (proteasome 20S subunit alpha 7)
- SASH3 (SAM and SH3 domain containing 3)
- SFN (stratifin)
- SLC22A1 (solute carrier family 22 member 1)
- STX1A (syntaxin 1A)
- TALDO1 (transaldolase 1)
- TMEM259 (transmembrane protein 259)
- TNFRSF11B (TNF receptor superfamily member 11b)
- XBP1 (X-box binding protein 1)
- YJU2 (YJU2 splicing factor homolog)
- ZNF783 (zinc finger protein 783)
- ZNF787 (zinc finger protein 787)
- ZNF79 (zinc finger protein 79)
- ZNHIT2 (zinc finger HIT-type containing 2)
- ZNHIT3 (zinc finger HIT-type containing 3)
- ZNHIT6 (zinc finger HIT-type containing 6)
